FOSL1 KO MOUSE GSE43695 CREEDSID GENE 2303 DOWN
Mus musculus (genes given as human orthologs), ChEA3 benchmark signatures

Content: genes that go down after a single transcription factor is knocked out, knocked down or overexpressed (GEO study)

Genes (216):
CLMP, KLRK1, CD200R1, CCL28, IL12RB2, BDKRB1, ALKAL1, TFF2, IL4I1, PM20D1, FBP1, UPRT, MS4A1, REG3G, PAMR1, IL1A, MZB1, ALPL, MS4A7, PDE4D, TECRL, BMP4, SERPINB12, STIL, MYH7,
ORM1, BDKRB2, GZMA, GP2, IL2RA, MIR568, ABHD1, TIFAB, LY96, TNFRSF17, SCIMP, ICOS, AP5M1, C6, GPR82, IGF1, CYP2E1, KRT5, BHLHA15, BCKDHB, ELOVL6, CCL8, CD86, GBP6, CPN1,
CLDN1, ADGRG5, CD79A, FABP4, IGKC, CYP7B1, LUM, SLITRK6, MEST, STEAP4, CCR1, FOLR2, ADGRG2, KLK1, SNCA, MCUB, LGI2, PDCD4, CLSTN2, IGHM, C1QB, CCR4, SNORD53, P2RY14, OCEL1,
TNFRSF21, MBOAT2, CLEC10A, MUC5B, ECM2, ISG15, CCR8, ANKRD55, IL33, PCDHB9, FLT3, PRXL2A, CCDC85A, GFRA2, CLCA4, DNAH8, MNDA, TEX26, ATP6V0E2, VSIG1, CHST2, P2RY10, IGKJ1, PIANP, CD4,
LIN9, CFD, ASPN, SYCP3, RNY1, BAIAP2L1, LY86, IL33R, ARHGAP40, VSNL1, HS6ST3, POU2AF1, GUCA1A, GBP4, CUEDC1, CYTL1, HHIP, NNAT, DBP, PIGR, XCR1, MPZL2, HEXD, VEPH1, MX2,
ALOX15, GPR33, NPPA, SPIB, KLHL4, CIDEC, AGR2, KMO, SMPX, INPP4B, ZDHHC2, CLEC9A, KLK13, ADCK1, SFRP1, NCR1, LTF, IGHG3, CYP1A1, MUC5AC, PTPN4, AIF1, IFI44, PRELID2, GATM,
OCIAD2, CHRDL1, H2AC4, CCL11, CTSE, GCSAM, LACC1, ATP13A4, CLCA3P, SV2C, TIMP1, SNORD58B, IFI44L, TSPAN6, GREM2, SLC28A3, ATP10D, ITGAE, IL2RB, FBP2, SFRP2, MUSTN1, WFDC12, TC2N, MMRN1,
TNIP3, DERL3, CHL1, SNORD37, SLAMF6, IRF4, HAUS2, SEPTIN3, TNFRSF10B, EDIL3, ITIH4, ST8SIA4, APOD, JCHAIN, NAPB, SAA4, CCR9, PPWD1, SYCP1, ATP8B1, TMOD4, ADIPOQ, B3GALT2, P4HA3, DNASE1L3,
IMPDH2, KCNJ8, CMAHP, GPR171, SAA3P, ADAM23, CD3G, FAM3D, SCGB3A1, HAVCR1, C3AR1, NRCAM, PI16, RETN, CXCL13, ORM2
